# KLF4 OE HUMAN GSE3113 CREEDSID GENE 2071 UP

Organism: Homo sapiens
Source: ChEA3 benchmark signatures
Content: genes that go up after a single transcription factor is knocked out, knocked down or overexpressed (GEO study)

Genes (409):
AARS1, ACADM, ACTR1B, ADGRG6, AGPAT1, AGPAT2, AHCYL1, AKAP12, AKR1A1, ALDH2, ALG5, ANP32B, ANXA2P2, ARF1, ARF4, ARHGDIA, ARHGEF2, ARL5A, ASF1B, ASNS, ASS1, ATP2A2, ATP5F1B, ATP5F1D, ATP5PB,
ATRAID, B2M, BCAP31, BCL10, BCL2L1, BNIP3L, BRD3, BTF3, CALM2, CALR, CAMTA2, CANX, CAPNS1, CBX3, CCNB1IP1, CCNG1, CCNI, CCZ1, CD55, CD63, CD81, CD9, CD99, CDC123, CDC37,
CDK4, CDKN1A, CEBPB, CERS2, CHP1, CIRBP, CIT, CKAP5, CLP1, CNIH1, CNN2, CORO1C, COX5A, COX7A2L, CREB3L2, CS, CST3, CTNNB1, CUEDC2, CYB5R3, CYFIP1, DARS1, DBNDD2, DCXR, DDAH1,
DDB1, DDIT4, DDOST, DDX21, DDX5, DEK, DHCR7, DHX32, DIABLO, DLD, DNAH3, DNAJA3, DNAJB9, DPM1, DRC9, E2F4, EEF1G, EIF1, EIF2S3, EIF3I, EIF4A1, EIF4A2, EIF4B, EIF4EBP1, EIF4H,
ELAVL1, ENC1, ENO2, EPHA2, ERH, ESYT1, ETHE1, EZR, FAM114A1, FBL, FEZ2, FHL2, FIBP, FKBP11, FLOT1, FNTA, FSCN1, GAA, GABARAP, GANAB, GDF15, GDI1, GDI2, GHITM, GNB1,
GNB2, GNG5, GOLGA7, GORASP2, GOT1, GOT2, GPI, GPX1, GPX4, GSTA4, GTPBP2, H1-0, H1-10, H3-3B, H3P6, H4C3, HBA1, HDGF, HERPUD1, HIF1A, HIGD2A, HINT1, HLA-A, HLA-B, HLA-C,
HLA-DMB, HLA-F, HLA-G, HMGA1, HMGB1, HMGN1, HMGN3, HMGN4, HNRNPA1P10, HNRNPC, HOXC6, HSD17B12, HSP90B1, HSPA5, HSPA9, HYOU1, IARS1, ID1, IGFBP6, IL32, ILK, INSIG1, ISCU, ITM2B, JAG1,
JTB, JUND, KIF1B, KLF4, LDHA, LDHB, LIMA1, LRRC8D, LTA4H, MAP1LC3B, MAP2K3, MAPK6, MARCKSL1, MAT2B, MAZ, MEFV, MIF, MIR21, MKNK2, MLPH, MPHOSPH6, MRPL33, MT1E, MT1F, MT1G,
MT1H, MT1X, MT2A, MTA1, MTDH, MTHFD2, MYC, NAA50, NARS1, NBPF10, NBPF14, NBPF15, NCOA4, NDUFB1, NDUFC2, NFE2L1, NHEJ1, NOP10, OAT, OPHN1, OS9, P4HB, PABPC4, PABPN1, PARL,
PCK2, PCNP, PDCD10, PDIA6, PEBP1, PFDN2, PFKM, PFN1, PFN2, PHB2, PHC2, PHGDH, PHLDA1, PIGP, PKD1P1, PKM, PLA2G12A, PLS1, PLS3, PLSCR3, PMP22, PNN, POLR1D, POLR2I, POM121C,
PON2, PPA1, PRDX6, PRKAG1, PRPSAP1, PSAT1, PSMD10, PSME1, R3HDM4, RAB1B, RAC1, RECK, RGPD8, RHEB, RHOA, RHOC, RHOD, RIPOR1, RNASET2, RNF11, RNF187, RNF19B, RNF208, RNF220, RNPS1,
RPIA, RPL10A, RPL13, RPL14, RPL19, RPL21, RPL27, RPL3, RPL34, RPL36, RPL36A, RPL4, RPL9, RPLP0P6, RPLP1, RPN2, RPS13, RPS14P3, RPS26, RPS27, RPS27L, RPS29, RPS5, RPS6, RPS7,
RRP15, RUSC1, RWDD2B, SARS1, SCAF8, SCD, SCD5, SDCBP, SEC11A, SEC13, SEPTIN2, SESN1, SET, SFN, SH2B2, SINHCAF, SLC25A1, SLC25A11, SLC25A16, SLC25A5, SLC30A1, SLC30A9, SLC35E2B, SLC43A1, SLC7A5,
SND1, SNRPA, SNRPB2, SNX15, SPCS1, SPCS2P4, SPHK1, SPRY2, SRP9, SRPK1, SSR1, SSR3, ST6GALNAC4, STAC, STARD7, STXBP1, SUPT16H, SUZ12, TAF7, TASOR2, TBCA, TBCB, TCEA1, TCEAL9, TCTN2,
TESC, TIMCC, TIMM23, TIMM9, TMBIM6, TMED10, TMED2, TMEM147, TMEM14A, TMEM14B, TMEM164, TMEM258, TMEM33, TMEM41B, TP53, TPD52L1, TPI1, TRAM1, TRAP1, TRIAP1, TRIB3, TRIP10, TSPO, TTC19, TUBA1A,
TUBB, TUBB3, TUBG1, UBC, UBE2E1, UBE2L6, UBE2Z, UBP1, UCP2, UGDH, USP14, USP7, VAMP7, VAPA, VDAC1, VDAC2, VKORC1, VPS26A, VPS4B, WAC, WARS1, WBP2, WDR45B, XPO6, XPOT,
YARS1, YBX1, YBX3, YME1L1, YWHAE, YWHAZ, ZFAND1, ZNF580, ZNF706
